Organism: Mus musculus
Source: Enrichr library RNA-Seq Disease Gene and Drug Signatures from GEO
Set type: genes differentially expressed between conditions of a GEO RNA-seq study
Resource: http://www.ncbi.nlm.nih.gov/geo/

Up-regulated or higher (497):
Gfra1, Ces1c, Arf1, Tsku, Tedc2, Cyp3a41b, Cyp3a16, Ces1b, Rbm3, Fkbp4, Acly, Gpt2, Tmem176a, Gstz1, Sdc4, Ephx1, Tfr2, B3galt1, Dusp6, Gstm2, Slc13a3, Ildr2, Cyp2d10, Arg1, Slc22a1,
Trf, Gm15500, Mid1ip1, Rpl7, Foxo3, Serpina3m, Il6ra, Akr1c6, Hs6st1, Slc25a39, Gulo, Xdh, Per2, Por, Lcat, Prodh, Uox, Klf13, Slc26a1, Itih2, Sult1a1, Rpl11, Prdx1, Comt, Ly6a,
Slc25a10, Smarca2, Gc, Slc46a3, Rps14, Cyp2c68, Rnase4, Tspan4, Tle5, Pklr, Oaf, Tpt1, Mup17, Slco1b2, Acsm5, Mgst1, Ang, Tmem254, Gm10275, Usp2, mt-Nd6, Cyp2a4, Hopx, Tkt, Txndc5,
Fetub, Bhlhe40, As3mt, Arl5a, Inmt, Anks4b, Acsl4, Arhgef26, Ugt2b36, Ugt2b5, Trp53inp2, Klf3, Chd9, Ugt1a5, Ubb, Mvk, Igfbp4, Cep85, Dgat2, Os9, Itm2b, Asl, Igf1, Kng2, Dpys,
Hp, St3gal5, Serpinc1, Ndfip1, Wfdc21, Tmem97, Rplp0, Mat1a, Pipox, Oat, Bche, Marveld1, Sc5d, Slc39a14, Ahcy, Pon1, Cyp2c70, Eif5a, Per1, Msmo1, Coq10b, Mup15, Arl1, F2, Sord,
B2m, Rpl21, mt-Co2, Dbp, Slc16a12, Cyp7b1, Snd1, Gne, Asgr1, Itih1, Akr1c20, Tmem176b, Abcg5, Cpt1a, Cyp2d26, Igfals, Cd302, Insig1, Gamt, Bsg, Eef1a1, C4bp, Tsc22d3, Pemt, Homer2,
Slc37a4, Hsp90aa1, Sephs2, Akr1c19, Tdo2, Abcc2, Rsrp1, Angptl3, Tkfc, Cyp3a44, Aars1, Mup11, Mvd, Bnip3, Rapgef4, Slc1a2, Apoe, Gstm1, Fasn, Cp, Serpina1a, Cyp3a41a, Inf2, Mt2, Mup16,
Tst, Alad, Fgf1, Fmo1, Tmbim6, Hpx, Gbe1, Ak2, Clec4f, Apoa1, Acnat2, Rpl18, Idi1, Aldob, Acot3, Ugt2b1, Scp2, Chp1, Naa60, Acaa2, Gpcpd1, Slc25a5, Reep6, Mup10, Eno1,
Stard4, Cyp2c29, Rpl7a, Uqcrq, Cd74, Acaa1a, Eif4a1, Cd163, Abhd14b, Mknk2, Gnmt, Hspb8, Pm20d1, Pah, Mtss1, Akr1d1, Man2a1, Serpina1c, Gck, Cfhr2, Nfic, Ttc36, Tef, Apoa5, Rpl17,
Lpin1, Slc10a1, Atp1a1, Ugp2, Rorc, Tob2, Morf4l2, Shmt2, Cyp2c50, Ces1d, Gpat4, Calr, Pgrmc1, Cyp3a13, Clmn, Dio1, Hsd17b10, Cd81, Mup9, Zfp970, Acsf2, Hspe1, Rbp4, Cyp1a2, Rps27a,
Ppp1r3b, Slc22a27, Aacs, Pcp4l1, Cfb, Miga1, Txn1, Gstm3, Atp6v0c, Gm9843, Mup1, Sult1d1, Cyp17a1, Apof, Khk, Fdft1, Rpl4, Plg, Obp2a, Thrsp, BC005537, Rab43, Rps6, Cyp2c69, Serpina1d,
Fah, Nsdhl, Hspd1, P4hb, Apoc4, Csf1, Serpina12, Serpina4-ps1, Hmgcs1, Sar1b, Serp1, Lect2, Rpl18a, Cyp27a1, Cbr1, Socs2, Mup19, Nmrk1, Cyp2b13, Pcyox1, Esr1, Ctsz, Slc7a2, St3gal4, Slc16a7,
Rpl36al, Nrn1, Actb, H2-D1, Slc2a2, Cyp51, Slc38a4, Cyp7a1, Slc25a1, Rpl9, Nnmt, Pafah2, Slc16a5, Aldh1l1, Cfi, Sqle, Fcna, Fmo5, Slc22a26, Ttc38, Ugt2b37, Nherf1, Slc38a3, Rplp1, Mup7,
Dmgdh, Cyp2a5, Kng1, Pdxk, Aldh2, Dnaja1, Akr1a1, Gpi1, 9030619P08Rik, Ftl1, Adh1, Ppara, Azin1, Rpl10-ps3, Pygl, Tmem205, Angptl8, Cyb5a, Rpl24, Got1, Hes6, Alas1, Onecut1, Sult2a2, Nampt,
Prdx6, Errfi1, Gpld1, Dap, Ahsg, Lpl, Serpina6, Rack1, Glrx, Map2k3, Kyat3, Nr1d2, Apoc3, Rps8, Rpl8, Gpd1, Tat, Galm, Nr1i3, Odc1, Amy1, Shmt1, Nat8f2, Ivns1abp, Rgn,
Lrtm1, Cyp2e1, Dhcr7, F12, Fads6, Serpina3n, Gpt, Cyp2c37, mt-Nd1, Upb1, Enpp2, Dst, Gstt3, Aadat, Pdhb, Rpl3, Cnbd2, Mup18, Hsp90ab1, Serpinf1, Ldlr, Mtrnr2l7, Rps3a1, Pck1, C3,
Serpina1e, Adk, Hmgcr, Ugt1a1, Rpl23, Cyp2d22, Nucleolin, Azgp1, Elovl6, Glul, Cpb2, Fdps, Gys2, Pik3r1, Herpud1, Lpin2, Ghr, Actg1, Gsta3, Tcim, Ces3b, Mbl2, Rps6-ps4, C9, Rarres1,
Hsd17b7, Rpl6, Egfr, Mup12, Tmt1a, Ap3m1, Slc6a13, Mt1, Rxra, Agt, Acat2, Gpam, Slc12a4, Tm7sf2, Nrep, Lss, Alb, Gstt1, Fads2, Rpl19, Hspa8, Rps18, Cfh, Etfbkmt, Cebpb,
Inhca, Ptma, Lman1, Hpgd, Gpx4, Upp2, Hspa5, Cyp2c40, Rps9, Saa4, Hsp90b1, Mmp19, Serpina1b, Npr2, Iqgap2, Cyp2c54, Nudt7, Hrg, Adh5, Hgd, Ugt3a2, Cyp2a12, Per3, Cps1, Tmt1b,
Acsm1, Dhrs1, Dhcr24, Srsf3, Klf15, Selenop, Sult2a8, Fkbp5, Eif1, Ifitm3, Akr1c14, Tuba1c, Spp2, Tgm2, Apoa2, Ugt2b34, Pcsk9, Gda, Ces2c, Sult5a1, Mup14, Ptp4a1

Down-regulated or lower (498):
9530068E07Rik, A1cf, Aadac, Aass, Abat, Abca1, Abca2, Abca8b, Abcb11, Abcb4, Abcc3, Abcd2, Abcd3, Acaa1b, Acad11, Acadm, Acadvl, Acat1, Acat3, Acbd5, Acot1, Acox1, Acsl1, Acsl5, Actn4,
Afm, Agpat3, Agtr1a, Agxt, Ahctf1, AI314180, Akap1, Aldh1a7, Aldh4a1, Aldh6a1, Aldh7a1, Aldh9a1, Ambp, Amdhd1, Amt, Anp32a, Aox3, Ap2a2, Apob, Apoc1, Apoc2, Apom, Aqp8, Arhgap35, Arhgef12,
Arsa, Aspg, Ass1, Atf5, Atl3, Atp2a2, Atp5f1a, Atp5f1b, Baat, BC004004, BC029214, Bcl6, Bhmt, Birc6, Bmal1, C130074G19Rik, C1ra, C1s1, C4b, C6, C8a, C8b, C8g, Ca3, Cald1,
Calm2, Camk1d, Caprin1, Caskin2, Cat, Cbs, Ccni, Cd164, Cdc50a, Cdh1, Cdo1, Ceacam1, Ces1e, Ces1f, Ces2a, Ces3a, Cgn, Chd4, Chdh, Chka, Cldn1, Cldn2, Clic3, Clock, Clpx,
Cltc, Clu, Cluh, Cmah, Cnot1, Col14a1, Col18a1, Col3a1, Coq8a, Cpeb2, Cpeb4, Cpt2, Crat, Creg1, Crip2, Crot, Crp, Csad, Cth, Ctnna1, Ctnnb1, Ctnnd1, Ctsb, Ctsc, Cxadr,
Cxcl12, Cyb5b, Cyp26a1, Cyp2b9, Cyp2c23, Cyp2c67, Cyp2d9, Cyp2f2, Cyp2j5, Cyp3a11, Cyp3a25, Cyp4a10, Cyp4a14, Cyp4v3, Cyp8b1, Nopchap1, Dag1, Dapk1, Dazap2, Dbi, Dcaf11, Dcn, Ddah1, Ddi2, Ddx17,
Ddx3x, Ddx5, Ddx6, Dhrs3, Dlc1, Dpyd, Dsc2, Dsg2, Dsp, Dync1h1, Dynll2, Ece1, Ech1, Edem1, Egr1, Ehhadh, Eif3a, Eif4a2, Eif4b, Eif4g2, Eif5, Elovl2, Elovl5, Enpp3, Ephx2,
Eps8l2, Erbb3, Erbin, Etfa, Etfdh, Etnk1, Etnppl, Evi5, F10, Fabp1, Fbp1, Fbxo21, Fermt2, Fga, Fgb, Fgg, Flnb, Fn1, Fpgs, Ftcd, Furin, Fus, G6pc1, Gabarapl1, Gch1,
Gclc, Gdf15, Gjb1, Gldc, Glo1, Gls2, Mug7-ps, GM15662, Gm29216, Gm42927, Gm4952, Golga4, Golgb1, Gpr146, Gpx1, Grip2, Gstp1, Gtf3c1, H2-K1, H2-Q10, H6pd, Hadha, Hadhb, Hal, Hamp,
Hba-a2, Hbb-bs, Hdlbp, Hectd1, Helz2, Herc1, Hhex, Hmgcl, Hmgcs2, Hnrnpk, Hnrnpl, Hnrnpu, Hook3, Hpd, Hsd11b1, Hsd17b11, Hsd17b6, Hsd3b7, Hsdl2, Huwe1, Id2, Id3, Igfbp1, Igfbp2, Iigp1,
Il1rap, Il6st, Insig2, Irs2, Isyna1, Itgb1, Itih3, Itih4, Ivd, Kat2b, Kdr, Kif1b, Kif1c, Klhdc7a, Klkb1, Kyat1, Kynu, Lamp2, Lap3, Larp1, Lars2, Lasp1, Lbp, Lcn2, Ldha,
Lgals9, Lgalsl, Lifr, Lipa, Lonp2, Lpp, Lrg1, Lrp1, Lrp5, Lrrc8d, Ltbp4, Luc7l2, Ly6e, Macf1, Man1a, Maob, Map3k13, Mapkapk2, Marf1, Mdh1, Mib1, Mims1, Mlxipl, Mmd, Mmd2,
Mocos, Mreg, mt-Atp6, mt-Atp8, mt-Co1, mt-Co3, mt-Cytb, mt-Nd2, mt-Nd4, mt-Nd4l, mt-Nd5, Mthfd1, Mtus1, Mug3-ps, Mug1, Mug2, Mup3, Myo18a, Myo1b, Nat8f1, Nav2, Nbr1, Ncor1, Ndst1, Nedd4,
Net1, Nfil3, Nnt, Nqo2, Nr2f6, Nudt4, Oaz1, Oga, Onecut2, Orm1, Orm2, Osbpl8, Osgin1, Palld, Papola, Papss2, Paqr9, Pbld2, Pcmtd1, Pcsk6, Pctp, Pcyt2, Pdia6, Pgk1, Phlda1,
Phyh, Pid1, Pigr, Plin2, Plxna2, Pnkd, Pnp, Pnpla8, Pnrc1, Ppm1b, Ppm1k, Ppp1ca, Ppp1r3c, Ppp2r5a, Prkar1a, Prkd3, Prox1, Prpf8, Psen2, Psmd11, Pten, Ptgds, Ptprb, Ptprf, Ptprk,
Pttg1ip, Pxmp4, Pzp2, Qdpr, Qsox1, Ranbp2, Rdh7, Rdx, Reln, Retsat, Rida, Rmnd5a, Rnf125, Rnf213, Rora, Rrbp1, Rtn4, S1pr1, Saa1, Saa2, Sardh, Scap, Scarb1, Scd1, Sco2,
Sdha, Sdr9c7, Sds, Sec14l2, Sec14l4, Sec16a, Selenbp2, Selenoi, Sema4g, Serpina3k, Serpina7, Serpinf2, Sgms2, Sgpl1, Sh3pxd2a, Sigmar1, Sipa1l1, Slc16a1, Slc17a4, Slc22a30, Slc25a15, Slc25a42, Slc25a47, Slc27a2, Slc30a10,
Slc34a2, Slc38a6, Slc3a1, Slc4a4, Slco1a1, Snrnp200, Son, Sparc, Sppl2a, Sptan1, Sptbn2, Sqstm1, Srrm2, Srsf5, St3gal1, St6gal1, St6galnac6, Stat3, Stat5a, Stat5b, Stra6l, Sun2, Suox, Svil, Syvn1,
Tab2, Tardbp, Tars1, Tax1bp1, Hc, Tex2, Tgoln1, Thrap3, Tlcd4, Tln1, Tmem106b, Tmem72, Tnpo1, Tns1, Tor1aip1, Tor1aip2, Tpi1, Tpr, Trim2, Trip12, Trip4, Ttc39c, Ttpa, Ttr, Tubb2a,
Tubb4b, Tymp, Ubc, Ubqln1, Ubr3, Ubr4, Ubxn1, Uroc1, Usf3, Usp47, Usp9x, Vcp, Vegfa, Vps13d, Vtn, Vwa8, Wdr26, Wdtc1, Wrnip1, Zfand6, Zfp36l1, Zfp652, Zmiz1

Gene list: Bmal1 Liver Knockout ZT0 GSE70497
Study: GSE70497
